Experiment: linc1435 experiment 110
Species: Mus musculus
Database: LncRNA2Target, expression changes after lncRNA knockdown or overexpression

Genes that go up (98):
2610008E11Rik Acsl3 Adgra3 Ak3 Amotl2 Ap1s3 Arhgap18 Arl4c B4galt3 Cacfd1 Capn6 Cbx2 Cited1 Cldn6 Clic4 Crb1 Crb2 Csrp1 Cst3 D19Ertd409e Ddx25 Dennd6b Dock11 Dynll1 Emb
Fam120b Fam13a Fbxw8 Flna Fras1 Frmpd1 Fut10 Gbp2 Gm3500 Gm9885 Gnpat Ilk Kdm7a Lrrc8a Lrrn4 Ly6e Map3k15 Mid1 Ms4a4d Mta1 Nap1l2 Noa1 Npas1 Nr2f6 Nsd2
Nudt11 Pacs1 Patj Pde10a Pdlim3 Pdlim7 Pdzk1ip1 Peg3 Plekhf2 Prr36 Prrg3 Prtg Ptpn14 Puf60 Pxdc1 Pxdn Rap2c Rapgef5 Rcbtb2 Rgs17 Rhobtb3 Rnf217 S100a10 Sall2 Sfxn4
Slc16a2 Smad4 Stard3 Stim1 Susd4 Sv2a Tagln Tent5b Tmem164 Tmem185a Tmem47 Tmem98 Tnnc1 Tpm1 Trim32 Trmt9b Tspan18 Tspan5 Ube2d1 Ubqln2 Wnt6 Zdhhc6 Zmynd8

Genes that go down (242):
2210409E12Rik, 2310022A10Rik, 2310043M15Rik, Acacb, Acadvl, Acap1, Acp6, Acsbg3, AI467606, Ak1, Ak7, Akap1, Akap17b, Aldh3b1, Amhr2, Angpt2, Angptl4, Aqp3, Ark2c, Arl5c, Asf1b, Ash2l, Asns, Atf6, Atpaf1,
Atraid, AU018091, Bcat1, Bcl3, Bkgd, Blvra, Calcoco2, Cdo1, Cenpm, Chga, Cidea, Clgn, Clpp, Cobl, Commd8, Cox11, Cox18, Cpa2, Cpt1a, Cs, Ctdp1, Ctnnal1, Daxx, Dazap2, Dbf4,
Dctn5, Dcun1d3, Ddc, Ddhd2, Ddx19b, Ddx43, Dennd2c, Dhx16, Dlgap3, Dnaaf19, Dnajc16, Dnajc21, Dnmt3l, Dock5, Dppa2, Dppa4, Dpys, E130202H07Rik, Eapp, Echdc2, Enox1, Enpp4, Ensa, Epas1, Epb41l4b,
Erf, Etnk2, Exosc5, Fam161a, Fam25a, Fech, Fntb, Fzd5, Gabpa, Galnt6, Gemin6, Glod5, Gm1943, Gmnn, Gmppb, Golph3l, Gpr160, Gramd1b, Gsta3, Gtf2a1, Haus4, Helb, Hexim2, Hnf1a, Hpdl,
Hsp90aa1, Htatip2, Htra1, Impa2, Inpp5d, Iqcg, Irag2, Isoc1, Itgae, Itgb7, Itpka, Kat2b, Khdc3, Lactb2, Lap3, Lck, Leng1, Lgals8, Lipo3, Lrrc2, Ly75, Mageb16, Manba, Mapt, Masp1,
Med9, Mif4gd, Mindy1, Mmachc, Mmrn2, Morc1, Mpc1, Mpv17l, Mras, Mrpl42, Mrps16, Mylpf, Mzt2, N4bp3, Natd1, Nckap1l, Ndufb11b, Nf2, Nfatc2ip, Ngfr, Niban1, Nipsnap2, Nkx6-2, Nkx6-3, Nlrp4f,
Nos1, Notch4, Noxred1, Nphp1, Nrn1, Nrp2, Nup62cl, Nupr1, Ociad2, Ofd1, Ooep, Osbpl7, P2ry2, Pcolce, Pcsk6, Pgap6, Pias2, Platr26, Plbd2, Plk3, Pmm1, Polr1c, Polr3f, Prdm16, Prune2,
Psma8, Psph, Rab30, Rbmxl2, Rcor2, Rest, Rinl, Rlbp1, Rmnd5b, Rpl39l, Rps4l, Rps6kl1, Scfd2, Sdr39u1, Septin1, Sgk2, Sin3a, Six1, Slc25a12, Slc25a20, Slc34a3, Slc52a3, Smpdl3b, Sod2, Sox2,
Sptssa, Sting1, Stk38l, Sugp1, Sult6b1, Syce1, Tbc1d13, Tbx3, Tdh, Tekt1, Tet2, Tex14, Tle4, Tle6, Tm7sf3, Tmem161b, Tmem231, Tmem37, Tmem45a, Tob1, Tprn, Ttc39b, Twf1, Ubl3, Ubtf,
Ubxn1, Ulk1, Vapb, Vegfc, Vma22, Wdr47, Wscd2, Xylb, Yipf6, Zbtb44, Zbtb8os, Zfp296, Zfp42, Zfp593, Zfp640, Zfp710, Zmym3
